Organism: Homo sapiens
Source: Harmonizome dataset Tahoe Therapeutics Tahoe 100M Perturbation Atlas
Set type: drug perturbation
Association: gene-drug perturbation associations by differential expression of gene following drug perturbation
Measurement: gene expression by RNA-seq

Increased expression (100):
SERPINE2 NDRG1 VIM MT2A IGFBP5 TMSB10 NUCKS1 HILPDA CENPF VGF NLGN1 PTMA ASPH TIMP3 HLA-B HSP90AA1 S100A6 HSP90B1 TAGLN2 GBE1 WSB1 AKAP12 HSPA5 B2M HSP90AB1
RBPJ FTL ENO1 RPL37A TPT1 PTK2 CALR IMMP2L HIVEP3 ERO1A RPS19 LMNA RPS12 RPL35A MT1X FYN KMT2E P4HA1 RPS8 FMNL2 ADM PDIA4 HLA-A TAC4 GPC6
P4HB ZNF292 POTEF TPR IFI6 IGFBP2 PCDH7 CALM1 ITPR1 GOLGA4 LDHA PKM CABIN1 PFN1 MAGI2 MARCKS MEF2A PLOD2 ATXN1 PTMS ANKRD12 S100A9 RPL34 TANC2 RPLP2
ARPC1B SPARC TBC1D22A LGALS3 KIRREL1 TOP2A FNDC3B RPS3 KTN1 TRA2A PGK1 ZNF638 ENO2 RPS6 IGFBP3 IFITM3 RPL23 CD63 COPA LGALS1 RPLP1 RPL26 CD109 UQCRB NAP1L1

Decreased expression (100):
- FN1 (fibronectin 1)
- FMN1 (formin 1)
- COL19A1 (collagen type XIX alpha 1 chain)
- DCBLD2 (discoidin, CUB and LCCL domain containing 2)
- HMCN1 (hemicentin 1)
- WWTR1 (WW domain containing transcription regulator 1)
- TNNC1 (troponin C1, slow skeletal and cardiac type)
- AHNAK (AHNAK nucleoprotein)
- PDE10A (phosphodiesterase 10A)
- A2M (alpha-2-macroglobulin)
- EHBP1 (EH domain binding protein 1)
- BRAF (B-Raf proto-oncogene, serine/threonine kinase)
- NCOA7 (nuclear receptor coactivator 7)
- NPAS2 (neuronal PAS domain protein 2)
- NAV3 (neuron navigator 3)
- MDM2 (MDM2 proto-oncogene)
- PI15 (peptidase inhibitor 15)
- FBXL7 (F-box and leucine rich repeat protein 7)
- TNFRSF19 (TNF receptor superfamily member 19)
- NPC1 (NPC intracellular cholesterol transporter 1)
- CPEB2 (cytoplasmic polyadenylation element binding protein 2)
- MITF (melanocyte inducing transcription factor)
- ANKRD28 (ankyrin repeat domain 28)
- FRMD4A (FERM domain containing 4A)
- UHMK1 (U2AF homology motif kinase 1)
- AHR (aryl hydrocarbon receptor)
- PRKD1 (protein kinase D1)
- EPS8 (EGFR pathway substrate 8, signaling adaptor)
- IFI16 (interferon gamma inducible protein 16)
- C10orf90 (chromosome 10 open reading frame 90)
- FRMD5 (FERM domain containing 5)
- RUNX1 (RUNX family transcription factor 1)
- ITGB8 (integrin subunit beta 8)
- AOPEP (aminopeptidase O (putative))
- NFKBIZ (NFKB inhibitor zeta)
- ABL2 (ABL proto-oncogene 2, non-receptor tyrosine kinase)
- ZSWIM5 (zinc finger SWIM-type containing 5)
- SOX6 (SRY-box transcription factor 6)
- JAZF1 (JAZF zinc finger 1)
- INPP5F (inositol polyphosphate-5-phosphatase F)
- OSMR (oncostatin M receptor)
- AHCYL2 (adenosylhomocysteinase like 2)
- ARFGEF2 (ARF guanine nucleotide exchange factor 2)
- PARD3B (par-3 family cell polarity regulator beta)
- EXOC6B (exocyst complex component 6B)
- MACROD2 (mono-ADP ribosylhydrolase 2)
- CDH19 (cadherin 19)
- LUC7L2 (LUC7 like 2, pre-mRNA splicing factor)
- AKAP6 (A-kinase anchoring protein 6)
- ST6GALNAC3 (ST6 N-acetylgalactosaminide alpha-2,6-sialyltransferase 3)
- SLC25A36 (solute carrier family 25 member 36)
- DSTYK (dual serine/threonine and tyrosine protein kinase)
- PRRC2B (proline rich coiled-coil 2B)
- ICAM1 (intercellular adhesion molecule 1)
- ST3GAL6 (ST3 beta-galactoside alpha-2,3-sialyltransferase 6)
- HBP1 (HMG-box transcription factor 1)
- RBM33 (RNA binding motif protein 33)
- ITPR2 (inositol 1,4,5-trisphosphate receptor type 2)
- MBNL2 (muscleblind like splicing regulator 2)
- CAPRIN1 (cell cycle associated protein 1)
- PTGS2 (prostaglandin-endoperoxide synthase 2)
- VMP1 (vacuole membrane protein 1)
- RHOJ (ras homolog family member J)
- RPL4 (ribosomal protein L4)
- DIP2C (DIP2 acetate--CoA ligase C (putative))
- ANKIB1 (ankyrin repeat and IBR domain containing 1)
- DST (dystonin)
- ZBTB20 (zinc finger and BTB domain containing 20)
- CNOT4 (CCR4-NOT transcription complex subunit 4)
- PTPN12 (protein tyrosine phosphatase non-receptor type 12)
- LYST (lysosomal trafficking regulator)
- VCL (vinculin)
- UBE2H (ubiquitin conjugating enzyme E2 H)
- SLC25A13 (solute carrier family 25 member 13)
- IL6ST (interleukin 6 cytokine family signal transducer)
- NF1 (neurofibromin 1)
- SMURF1 (SMAD specific E3 ubiquitin protein ligase 1)
- ITGBL1 (integrin subunit beta like 1)
- TMEM168 (transmembrane protein 168)
- KDM3A (lysine demethylase 3A)
- HIPK2 (homeodomain interacting protein kinase 2)
- DMD (dystrophin)
- ZNF654 (zinc finger protein 654)
- ARHGAP24 (Rho GTPase activating protein 24)
- ZNF655 (zinc finger protein 655)
- OPHN1 (oligophrenin 1)
- CHST11 (carbohydrate sulfotransferase 11)
- CAPZA2 (capping actin protein of muscle Z-line subunit alpha 2)
- STRN3 (striatin 3)
- DIP2B (DIP2 acetate--CoA ligase B (putative))
- TNRC6B (trinucleotide repeat containing adaptor 6B)
- MYSM1 (Myb like, SWIRM and MPN domains 1)
- LPP (LIM domain containing preferred translocation partner in lipoma)
- ETV6 (ETS variant transcription factor 6)
- ZC3H11A (zinc finger CCCH-type containing 11A)
- FNIP1 (folliculin interacting protein 1)
- TCF12 (transcription factor 12)
- TRIM9 (tripartite motif containing 9)
- GNS (glucosamine (N-acetyl)-6-sulfatase)
- CEP350 (centrosomal protein 350)

Gene list: Almonertinib (hydrochloride)_C32
Almonertinib (hydrochloride) perturbation in C32 cell line (Tahoe Therapeutics)
